# Mycobacterium tuberculosis_human_whole blood_GSE42825_microbe:239

Organism: Homo sapiens
Source: Enrichr library Microbe Perturbations from GEO
Set type: genes differentially expressed after infection
Resource: http://www.ncbi.nlm.nih.gov/geo/

Up-regulated or higher (360):
ABCA1, ACOT8, ACTA2, ADCY3, ADI1, ADM, AIG1, AIM2, ANKRD22, ANXA3, APOBEC3A, APOL6, AQP10, ARHGEF12, ART1, ASGR2, ASPHD2, ASPRV1, ATP5MK, AZIN1, B3GNT2, BATF2, BBS9, BCAT1, BCL3,
BRSK1, C1QB, C1QC, C3AR1, C3orf38, C9orf72, CACNA1E, CALHM6, CAMP, CARD16, CARD17P, CASP5, CBX8, CD300C, CD38, CD58, CD70, CD8A, CDC42EP3, CEACAM1, CEACAM4, CENPW, CGAS, CLEC4D, CMBL,
CMPK2, CMTM5, CNIH4, CSF2RB, CTRC, CXCL10, CYSTM1, DDAH2, DDX60, DEFA1B, DEFA3, DESI1, DHX58, DNAJC1, DOCK8-AS1, DOK3, DSC2, DTX3L, DUSP3, EIF1AY, EIF4E3, EMB, ENDOD1, EPSTI1, ETV2,
ETV7, EVI2A, EXOC5, EXOSC4, FADS1, FAS, FBXO6, FCGR1A, FCGR1BP, FCRL6, FFAR2, FGFBP3, FLVCR2, FPR2, FYB1, FZD1, GADD45B, GADD45G, GALM, GBP1, GBP1P1, GBP2, GBP3, GBP5, GBP6,
GCH1, GK, GM2A, GNG10, GP6, GPR141, GPR155, GPR160, GPR27, GPR84, GRAMD1A, GRAMD1B, GRINA, GUCY1B1, GYG1, GZMH, H2AC18, H2AC19, H2AC20, H2AC21, H2AC6, H2AC7, H2BC4, H2BC5, H2BC6,
H2BC7, H3C4, H4C15, H4C5, HBD, HCAR2, HERC5, HIF1A, HLA-DRB1, HLA-DRB5, HNRNPA3P1, HNRNPLL, HP, HPSE, IDE, IFI16, IFI27, IFI35, IFI44, IFI44L, IFI6, IFIH1, IFIT2, IFIT3, IFITM1,
IFITM3, IGF2BP3, IGFL3, IL18R1, IL18RAP, IL1B, INTS6-AS1, IRF2, ISG15, ITGA2B, ITGB3, ITPRID2, JAK2, JAM3, JCHAIN, JUNB, KCNH3, KCNJ15, KCNJ2, KDM5D, KLHDC8B, KRTAP19-6, LACTB, LAIR2, LAP3,
LDLR, LGALS3BP, LHFPL2, LIMK2, LIN37, LIN7A, LINC00200, LINC00999, LMNB1, LOC100130298, LOC100419583, LOC649330, LOXL3, LRMDA, LY96, MAPK14, MARCHF1, MARCO, MCEMP1, MCMBP, MCTP2, MCTS1, MEFV, MIIP, MIR612,
MIR635, MIR877, MMP9, MPLKIP, MR1, MT1A, MT1G, MT2A, MTHFD2, MTMR9LP, MYL9, NAIP, NFE2L2, NFXL1, NKIRAS1, NMI, NOD2, NT5C3A, NTNG2, OAS1, OAS3, OASL, OR52D1, OSM, OTOF,
P2RX7, P2RY14, PAM, PARP3, PARP9, PFKFB3, PHF23, PHTF1, PIK3AP1, PIK3R5, PIM3, PLA2G12A, PLA2G4C, PLAC8, PLP2, PLSCR1, PNMA1, POM121L4P, POTEE, PPP1R3D, PRICKLE2, PROK1, PROK2, PROS1, PSG9,
PSMB9, PSMD5, PSME2, PSTPIP2, PVALB, RAB1B, RAB33B, RAB6B, RAP1GAP, RAPGEFL1, RB1, RBM18, RBPMS2, RGL1, RGL4, RGPD2, RNA28S5, RNASE2, RNASE2CP, RNF111, RNF146, RPS4Y1, RPS4Y2, RSAD2, RTP4,
RWDD2B, S100A1, S100A12, SAMD14, SAMD9L, SAMSN1, SAP30, SASH1, SC5D, SCO2, SELP, SEPTIN4, SERPING1, SH3GLB1, SIGLEC16, SIGLEC5, SIGLEC9, SLC22A16, SLC26A8, SLC2A14, SLC30A1, SLC38A6, SLC6A12, SLPI, SMA4,
SMARCD3, SMCO4, SMOX, SOCS1, SPATS2L, SPCS3, SPINT3, SPOCD1, SRBD1, ST3GAL4, STAT1, STEAP4, STK3, STOML1, SULT1B1, TAP1, TAP2, TCN2, TDP2, TELO2, TESK2, TGFA, THBS1, TIFA, TIMM10,
TLR2, TLR5, TMEM140, TMEM144, TMEM167A, TMEM186, TNFAIP6, TNFSF10, TNFSF13B, TREML1, TRIM22, TRIM5, TSPAN9, TYMP, UBA6, USP18, USP6, VAMP5, VPS9D1, VTA1, WASHC2A, WDFY1, WDFY3, WDR41, WSB2,
XAF1, XRN1, ZBP1, ZBTB35, ZDHHC19, ZNF429, ZNF438, ZNF655, ZNF683, ZNF684

Down-regulated or lower (240):
ABCB1, ABCC10, ACCS, ADGRE4P, ADGRG5, AGAP4, AGAP6, AKAP8L, ALDOB, ALMS1, ANGPT1, ANKRD20A1, ANKUB1, ARK2C, ATP6V0E2, C3orf62, CABIN1, CACNA2D3, CAMK1, CAMK2N1, CAPN12, CCN3, CD27, CD28, CD40LG,
CDH2, CDK2AP2, CDKN1C, CFAP410, CLC, CLEC11A, CLIC3, COBLL1, CRACDL, CRIP1, CRIPAK, CYP2R1, DHRS3, DMAC1, DPEP2, DPEP3, DPM2, DSC1, DUSP16, EEIG1, EEPD1, EFHC2, ENTPD5, EPHA4, ERMARD,
ERMP1, FAXDC2, FBRSL1, FCER1A, FCGBP, FHIT, FHL3, FKBP1AP1, FLNB, FOXD4L4, GATA2, GFOD1, GNLY, GPS2, GRAMD1C, GSE1, GSTM1, GSTM2, GZMK, HBG2, HDC, HEMGN, HLA-DOB, HOOK1, HOTAIRM1,
HPCAL4, HPS1, HRK, HSF2, IL2RB, IL3RA, IL7R, JPT2, KIF5C, KLF12, KLHL3, KLRB1, KLRF1, KMT5C, KRT1, KRT72, KRT73, KYAT1, LACC1, LDAH, LDLRAP1, LINC00667, LINC02915, LOC100505715, LOC101928150,
LOC283070, LOC729451, LRIG1, LRPPRC, LRRN3, MACO1, MAP7, MARCHF3, MEF2D, MEGF6, MEIS1, MFGE8, MFN2, MIR181A2HG, MIX23, MOGS, MPZL1, MRPL52, MS4A14, MS4A2, MYB, MYOM2, NARS2, NBPF14, NCR3,
NEIL2, NELL2, NEURL4, NKX3-1, NOXA1, NPAT, NPIPB5, NREP, NSUN6, NT5E, NUDCD3, ODAD4, OLIG1, OLIG2, OSBP2, PACSIN1, PBX4, PBXIP1, PCED1B-AS1, PCSK1N, PGM2L1, PI16, PI4KAP2, PIDD1, PINLYP,
PLVAP, PP14571, PRSS33, PRSS53, PTGDR2, PTGDS, PTGR3, PUS7, PWAR5, PYGO2, PYROXD2, RAB11FIP4, RBM15B, RHOBTB3, RMND5A, RN7SK, RNU1-1, RNU1-28P, RNU1-3, RNU11, RNVU1-18, RNVU1-7, RNY5, RPGRIP1, RSAD1,
SAP30BP, SCARB1, SCGB3A1, SEC61A2, SERGEF, SESN1, SF3A3, SH2D1B, SIGLEC7, SIN3B, SIRAL2, SLC27A1, SLC29A1, SLC39A10, SLC45A3, SLC7A6, SMG9, SNORA6, SNORA70, SNORD31, SNORD56, SNORD57, SNORD68, SNORD99, SNRNP200,
SNRPD3, SPOCK2, SPRED1, SRRD, STIP1, STK35, STPG1, SYNJ2, SYTL1, TACSTD2, TBC1D4, TCEA3, TCF3, TCP11L2, TFF3, TLE1, TNFRSF25, TNS1, TOB2, TP53INP2, TPT1-AS1, TRIM51, TSPAN5, TTI1, TXK,
USP47, USP7, WDR91, XIST, YIPF6, ZFP14, ZNF23, ZNF248, ZNF256, ZNF30, ZNF329, ZNF439, ZNF516, ZNF692, ZNF773

Study: GSE42825
